LJP009 HEPG2 24H-SYK-inhibitor-10
Homo sapiens, Enrichr library LINCS L1000 Chem Pert

Set type: genes differentially expressed after treatment with a drug or compound
Resource: https://clue.io/

Up-regulated or higher (49):
- ADO (2-aminoethanethiol dioxygenase)
- AIM2 (absent in melanoma 2)
- ANKRD10 (ankyrin repeat domain 10)
- ARHGEF3 (Rho guanine nucleotide exchange factor 3)
- ASNS (asparagine synthetase (glutamine-hydrolyzing))
- ATP1A1 (ATPase Na+/K+ transporting subunit alpha 1)
- BACE2 (beta-secretase 2)
- BCL6 (BCL6 transcription repressor)
- BHLHE41 (basic helix-loop-helix family member e41)
- BZW2 (basic leucine zipper and W2 domains 2)
- CCDC92 (coiled-coil domain containing 92)
- CCNB1IP1 (cyclin B1 interacting protein 1)
- CDKN1A (cyclin dependent kinase inhibitor 1A)
- CDKN1C (cyclin dependent kinase inhibitor 1C)
- CLGN (calmegin)
- CXCL11 (C-X-C motif chemokine ligand 11)
- CXCL13 (C-X-C motif chemokine ligand 13)
- DDIT4 (DNA damage inducible transcript 4)
- DUSP6 (dual specificity phosphatase 6)
- FDXR (ferredoxin reductase)
- FOLR1 (folate receptor alpha)
- GOLM1 (golgi membrane protein 1)
- H2AC6 (H2A clustered histone 6)
- H2BC12 (H2B clustered histone 12)
- H2BC12L (H2B clustered histone 12 like)
- HEBP1 (heme binding protein 1)
- HTATIP2 (HIV-1 Tat interactive protein 2)
- IMPDH2 (inosine monophosphate dehydrogenase 2)
- INPP1 (inositol polyphosphate-1-phosphatase)
- KRT18 (keratin 18)
- LGALS4 (galectin 4)
- LRP10 (LDL receptor related protein 10)
- MMP7 (matrix metallopeptidase 7)
- P4HTM (prolyl 4-hydroxylase, transmembrane)
- PHLDA2 (pleckstrin homology like domain family A member 2)
- PLPP2 (phospholipid phosphatase 2)
- SEMA6A (semaphorin 6A)
- SERPINB6 (serpin family B member 6)
- SLC1A4 (solute carrier family 1 member 4)
- SLC7A1 (solute carrier family 7 member 1)
- SOX4 (SRY-box transcription factor 4)
- SOX9 (SRY-box transcription factor 9)
- SPATA20 (spermatogenesis associated 20)
- SRSF11 (serine and arginine rich splicing factor 11)
- SYBU (syntabulin)
- TCEAL4 (transcription elongation factor A like 4)
- TM4SF1 (transmembrane 4 L six family member 1)
- TNFRSF10B (TNF receptor superfamily member 10b)
- TPD52 (tumor protein D52)

Down-regulated or lower (131):
- ADAM19 (ADAM metallopeptidase domain 19)
- ADI1 (acireductone dioxygenase 1)
- ADM (adrenomedullin)
- AKR1C1 (aldo-keto reductase family 1 member C1)
- AKR1C2 (aldo-keto reductase family 1 member C2)
- ANP32E (acidic nuclear phosphoprotein 32 family member E)
- APOBEC3B (apolipoprotein B mRNA editing enzyme catalytic subunit 3B)
- ARG1 (arginase 1)
- ARL6IP1 (ARL6 interacting reticulophagy regulator 1)
- BNIP3L (BCL2 interacting protein 3 like)
- C4BPA (complement component 4 binding protein alpha)
- CADM1 (cell adhesion molecule 1)
- CALR (calreticulin)
- CAMP (cathelicidin antimicrobial peptide)
- CAT (catalase)
- CAV1 (caveolin 1)
- CCNA2 (cyclin A2)
- CCNB2 (cyclin B2)
- CD24 (CD24 molecule)
- CDC20 (cell division cycle 20)
- CDC6 (cell division cycle 6)
- CDK1 (cyclin dependent kinase 1)
- CDKN3 (cyclin dependent kinase inhibitor 3)
- CENPU (centromere protein U)
- CHEK2 (checkpoint kinase 2)
- CHI3L1 (chitinase 3 like 1)
- CHMP4A (charged multivesicular body protein 4A)
- CLIC3 (CLIC family member 3)
- COL5A2 (collagen type V alpha 2 chain)
- CTSV (cathepsin V)
- CXCL12 (C-X-C motif chemokine ligand 12)
- DCN (decorin)
- DEFB1 (defensin beta 1)
- DKK1 (dickkopf Wnt signaling pathway inhibitor 1)
- DLC1 (DLC1 Rho GTPase activating protein)
- DLGAP5 (DLG associated protein 5)
- DLK1 (delta like non-canonical Notch ligand 1)
- DMD (dystrophin)
- DUT (deoxyuridine triphosphatase)
- ECM1 (extracellular matrix protein 1)
- ENPP2 (ectonucleotide pyrophosphatase/phosphodiesterase 2)
- EXOSC4 (exosome component 4)
- FABP7 (fatty acid binding protein 7)
- FAM162A (family with sequence similarity 162 member A)
- FDFT1 (farnesyl-diphosphate farnesyltransferase 1)
- FST (follistatin)
- GGH (gamma-glutamyl hydrolase)
- GINS1 (GINS complex subunit 1)
- GINS2 (GINS complex subunit 2)
- GPX3 (glutathione peroxidase 3)
- H2AZ2 (H2A.Z variant histone 2)
- H2BC8 (H2B clustered histone 8)
- HBB (hemoglobin subunit beta)
- HMGB2 (high mobility group box 2)
- HMOX1 (heme oxygenase 1)
- HPRT1 (hypoxanthine phosphoribosyltransferase 1)
- HSPB1 (heat shock protein family B (small) member 1)
- IDH2 (isocitrate dehydrogenase (NADP(+)) 2)
- IDI1 (isopentenyl-diphosphate delta isomerase 1)
- IFIT1 (interferon induced protein with tetratricopeptide repeats 1)
- IGFBP5 (insulin like growth factor binding protein 5)
- IGL (immunoglobulin lambda locus)
- IL1R1 (interleukin 1 receptor type 1)
- IL1R2 (interleukin 1 receptor type 2)
- INAVA (innate immunity activator)
- JCHAIN (joining chain of multimeric IgA and IgM)
- KCNJ15 (potassium inwardly rectifying channel subfamily J member 15)
- KIF20A (kinesin family member 20A)
- KLK11 (kallikrein related peptidase 11)
- KRT5 (keratin 5)
- LEFTY1 (left-right determination factor 1)
- LGALS1 (galectin 1)
- LRRC17 (leucine rich repeat containing 17)
- LYZ (lysozyme)
- MAL (mal, T cell differentiation protein (MAL blood group))
- MCM5 (minichromosome maintenance complex component 5)
- MEIS2 (Meis homeobox 2)
- MGLL (monoglyceride lipase)
- MYBL2 (MYB proto-oncogene like 2)
- NCAPG2 (non-SMC condensin II complex subunit G2)
- NPTX1 (neuronal pentraxin 1)
- NUSAP1 (nucleolar and spindle associated protein 1)
- PADI2 (peptidyl arginine deiminase 2)
- PCCB (propionyl-CoA carboxylase subunit beta)
- PCLAF (PCNA clamp associated factor)
- PCP4 (Purkinje cell protein 4)
- PECR (peroxisomal trans-2-enoyl-CoA reductase)
- PLK1 (polo like kinase 1)
- PRC1 (protein regulator of cytokinesis 1)
- PTTG1 (PTTG1 regulator of sister chromatid separation, securin)
- PXMP2 (peroxisomal membrane protein 2)
- RANBP1 (RAN binding protein 1)
- RRM2 (ribonucleotide reductase regulatory subunit M2)
- RUBCNL (rubicon like autophagy enhancer)
- S100A4 (S100 calcium binding protein A4)
- S100A6 (S100 calcium binding protein A6)
- S100A7 (S100 calcium binding protein A7)
- S100A8 (S100 calcium binding protein A8)
- SCGB2A1 (secretoglobin family 2A member 1)
- SERPINA1 (serpin family A member 1)
- SERPINF1 (serpin family F member 1)
- SFN (stratifin)
- SFRP1 (secreted frizzled related protein 1)
- SIVA1 (SIVA1 apoptosis inducing factor)
- SLC2A10 (solute carrier family 2 member 10)
- SLPI (secretory leukocyte peptidase inhibitor)
- SNRNP25 (small nuclear ribonucleoprotein U11/U12 subunit 25)
- SORL1 (sortilin related receptor 1)
- STMN1 (stathmin 1)
- TACSTD2 (tumor associated calcium signal transducer 2)
- TAGLN (transgelin)
- TCN1 (transcobalamin 1)
- TF (transferrin)
- TGFBI (transforming growth factor beta induced)
- THY1 (Thy-1 cell surface antigen)
- TMPO (thymopoietin)
- TNNC1 (troponin C1, slow skeletal and cardiac type)
- TNNT1 (troponin T1, slow skeletal type)
- TOP2A (DNA topoisomerase II alpha)
- TPM1 (tropomyosin 1)
- TRMT5 (tRNA methyltransferase 5)
- TUBA4A (tubulin alpha 4a)
- TUBB (tubulin beta class I)
- TUBB4B (tubulin beta 4B class IVb)
- UBE2C (ubiquitin conjugating enzyme E2 C)
- UCP2 (uncoupling protein 2)
- UGCG (UDP-glucose ceramide glucosyltransferase)
- UGP2 (UDP-glucose pyrophosphorylase 2)
- VTCN1 (V-set domain containing T cell activation inhibitor 1)
- WDR7 (WD repeat domain 7)
- WNT5A (Wnt family member 5A)
